doxorubicin, EC50, 3 d 31703 human GSE6930 sample 3261
Homo sapiens, Enrichr library Drug Perturbations from GEO

Study: GSE6930
Set type: genes differentially expressed after treatment with a drug or compound
Resource: http://www.ncbi.nlm.nih.gov/geo/

Up-regulated or higher (275):
ARHGAP29, DPM1, PTX3, NPY, SGK1, FTH1P5, FAT1, H2AC18, OAT, COL4A2, KRT18, EEF2, GCH1, CES1, YPEL5, RPL39, RPS26, PRDX1, RPS18, KRT8, ATP6V1G1, POLR2L, COX7B, BLCAP, DDIT3,
CFL1, KLF10, UBE2C, PSAP, FADS3, ZNF280A, UAP1, TRIB2, SERINC1, PHLDA2, SPRY2, GRP, CHST6, CCNB2, CKB, EPHB3, GLRX5, ARL8B, RAB5IF, COL5A1, WASHC2C, TAF9, CDC34, JPT1, RPL32,
LSG1, GADD45A, TNFAIP6, SPARC, IER3, COX6B1, UBA1, FTL, IER5, STX3, HEXB, IFRD1, RPSA, KIF20A, CLDN5, TOR1B, CDC20, S100P, ENY2, ARHGAP17, PRNP, CCNB1IP1, DKK2, TMSB4X, ADM,
CCN2, RPLP1, GTF2E1, CXADR, BAMBI, ARMCX3, EFHD2, SRP14, FAM53C, RPL4, TUBB6, RPL12, RPL11, MTCH1, PTTG1, MGST3, RPS23, CCT7, FKBP1A, RCOR1, DENR, RAB13, RPL19, CDK1, MAFB,
RPL23A, PLS3, RND3, H2BC12, UBAP2, RPS29, HCLS1, ALDOA, FLNC, TUBA1B, LY96, HADHB, ACTN1, RGS5, ITM2B, HDAC1, ATP1A1, KARS1, CXCL8, SHC1, MEST, FOS, RRAGC, CKS2, KDM3A,
EFNB2, H2AC25, NPTN, GLA, ANXA2, ITM2C, RPL28, TPT1, PTTG1IP, EIF4A2, CCNB1, ATP6V0D1, KPNA2, FNTA, H2BC5, PACSIN2, TUBA1C, H2BC9, CKS1B, TSPAN13, ZFAND5, CDC37, MKNK2, VIM, SLC35F2,
NET1, RIN2, UBA52, TUBB3, TGIF1, LRPPRC, TAX1BP3, RPLP0, B2M, CEBPB, FTH1, SOX9, CTSL, RPL37, PFDN5, MAFF, MAP1LC3B, TCEAL9, COX6A1, MT2A, THY1, SERPINE2, DLK1, YBX1, H2BC21,
APLP2, ARPC5L, S100A10, CXCR4, CD24, WASHC2A, RPL24, GNG12, MMP3, BTG1, ATP1B3, LRRC47, PXDN, FSTL1, RPL34, HMMR, CD63, SDC4, NPC2, TMSB10, BBS4, EIF3H, RPS12, SSR4, CENPE,
ATP6V1D, AMD1, RPS27, SKP1, BIRC2, CLTA, FUCA1, ARMCX6, NOP53, UBE2L6, KHDC4, RPL21, UBE2A, PODXL, MOAP1, PSME2, PNP, TAGLN2, GNG11, RPS3A, BZW2, PABPC3, ITM2A, MSX1, GNAS,
RPS17, CORO1C, HSPB1, ARL6IP1, LITAF, TOP2A, H2AC6, VWA5A, TPM2, GLYR1, SDCBP, LASP1, VPS35, SMAGP, HJURP, RGL1, AURKA, UCHL1, SNAP23, DGKD, TWIST1, GJA1, WDR26, LSM1, TUBB2B,
SLC5A3, GLRX, PEA15, NR0B1, NPY1R, H2BC6, LBH, TFPI2, JAG1, RNASET2, MMP1, RPS24, EPHA2, PKIG, MYL6, DNAJB6, CDKN1A, PPIF, TRIB1, ANXA1, HLA-A, IFITM3, PLK2, TIMP1, AKAP12

Down-regulated or lower (325):
ACAT2, AHCY, AKR1A1, ALDH18A1, AMZ2, ANP32B, ANP32E, AP2S1, APIP, ASNS, ASNSD1, ATF4, ATIC, ATP5MC2, ATP5MC3, BAG6, BANF1, BASP1, BMPR1A, BRD7, BZW1, C1QBP, CACYBP, CAPNS1, CAPRIN1,
CARHSP1, CARM1, CBS, CCNG1, CCT2, CCT3, CCT5, CDK14, CDK2AP1, CDK4, CENPU, CHCHD2, CHPT1, CISD1, CKAP4, CLTC, CNOT7, COCH, CS, CSE1L, CSRP1, CSTPP1, CTCF, CYC1, CYP51A1,
DARS1, DCLRE1A, DCXR, DDX1, DDX39A, DDX47, DHCR7, DHX15, DLD, DUT, EDF1, EIF2S2, EIF4B, EIF4EBP1, EMG1, EPRS1, ERH, ERP29, ESD, EXOSC8, FADS1, FADS2, FAM171A1, FBN2, FDFT1,
FDPS, GARS1, GCSH, GGCT, GINS1, GINS2, GLG1, GLO1, GMFB, GMNN, GMPS, GNB1, GNPAT, GOLM1, GORASP2, GOT2, GPX4, GSTA4, GTF3A, H1-10, H3-3B, H4C3, HAT1, HAX1, HDHD5,
HINT1, HIRA, HMGB1, HMGN2, HMGN3, HNRNPA0, HNRNPA2B1, HNRNPA3, HNRNPAB, HNRNPDL, HNRNPK, HNRNPR, HOOK1, HPRT1, HSD17B12, HSD17B4, HSD17B7, HSP90AB1, HSPA1A, HSPA4, HSPA8, HSPA9, HSPD1, HSPE1, HYOU1,
IARS1, ID3, IDH1, IDI1, IER2, ILF2, IMMT, IRAK1BP1, ITGB3BP, JTB, KPNB1, LMNB1, MACROH2A2, MAIP1, MAK16, MAP1B, MAPK6, MARS1, MATR3, MCM6, MELK, METTL5, MIF, MLH1, MLLT11,
MMADHC, MPHOSPH10, MRPL12, MRPL18, MRPL23, MRPL3, MRPL39, MRPL49, MRPS35, MSMO1, MTHFD1, MTX2, NAE1, NAT10, NCKAP1, NDUFA13, NDUFAB1, NDUFB3, NDUFB6, NDUFS2, NELL2, NHP2, NIPSNAP2, NME4, NONO,
NR2F2, NRDC, NSA2, NSMCE4A, NUCKS1, NUTF2, OAZ1, ODC1, OLA1, OLFML3, P4HB, PARP2, PBK, PCBP1, PCLAF, PCNA, PDCD6IP, PDE1A, PDIA3, PDIA4, PDIA6, PFKP, PFN2, PHB2, PHF10,
PHGDH, PHIP, PIR, POGK, POLA1, POLR2G, POLR2I, POLR3K, PPA2, PPIB, PPID, PPP1R14B, PPT1, PRAME, PRDX3, PRDX4, PRDX6, PRIM1, PRMT1, PRMT5, PSAT1, PSMA1, PSMA3, PSMA4, PSMA5,
PSMB1, PSMB4, PSMC1, PSMC2, PSMC3, PSMC4, PSMC6, PSMD1, PSMD14, PSMD3, PSMD6, PSMD7, PTGES3, PTMA, PTPRK, RAN, RARS1, RBBP7, RBBP8, RBM39, RBMX, RCC1, RFC4, RHOA, RNF138,
RPA3, RPL10A, RPL3, RPL36, RPL36AL, RPS16, RRM1, RTRAF, RUVBL1, SAC3D1, SAE1, SARS1, SCD, SEC61G, SEH1L, SHLD2, SHMT2, SKP2, SLBP, SLC24A3, SLC25A5, SLC25A6, SLC39A14, SNRNP25, SNRPA,
SNRPB, SNX3, SOD1, SPCS1, SRI, SRSF1, SRSF2, SRSF3, SRSF6, SRSF9, SSR1, SSR2, SSRP1, STRA13, SUMO2, TALDO1, TBCB, TCEA1, THYN1, TIMCC, TIMM10, TMED10, TMEM106C, TMEM97, TMSB15A,
TOMM20, TOMM7, TRA2B, TRMT112, TRMT5, TUBB, TXNDC5, TXNL1, U2AF1, UBE2E3, UCK2, UCP2, UFC1, USP1, USP14, VBP1, VCP, WDR12, XPOT, XRCC5, YARS1, YWHAE, ZMPSTE24, ZNF146, ZWINT
